Organism: Mus musculus
Source: Enrichr library Drug Perturbations from GEO
Set type: genes differentially expressed after treatment with a drug or compound
Resource: http://www.ncbi.nlm.nih.gov/geo/

Up-regulated or higher (299):
1200015M12Rik, 1200016E24RIK, 1700023H06Rik, 2200002D01Rik, 2610028H24Rik, 3110045A19Rik, 3930401B19Rik, 9530086O07Rik, Abca1, Acaa1b, Acaa2, Acot1, Acot2, Acot3, Acox1, Acox2, Acsf2, Acsl1, Actc1, Actg2, Actn2, Adat2, Adipor1, Adora1, Afp,
Agr3, Ahnak2, Ahsp, Akr1b8, Akr1c19, Alas2, Aldh1a1, Aldh8a1, Aldh9a1, Alox15, Ambp, Ampd3, Angptl3, Angptl4, Ank, Ankrd1, Anxa8, Apcs, Apoa2, Apoc2, Apoc4, Apol7c, Apold1, Apom, Aqp8,
Arg1, Asb2, Atxn7l2, B430316J06Rik, Bdh1, Blvrb, Bnip3, Bpgm, Btg2, Casq2, Ccdc122, Ccn2, Ccna1, Cd24a, Cd3d, Cdc25b, Cdkn1a, Cdr2, Chia1, Cideb, Cirbp, Ckmt1, Cnfn, Corin, Cox6a2,
Cox8b, Cpt1a, Cpt1b, Creb3l3, Crispld2, Crybb3, Csrp3, Ctse, Cxxc5, Cyp2a5, Cyp2c29, Cyp2c50, Cyp2d22, Cyp2f2, Cyp2s1, Cyp3a11, Cyp4a10, Cyp4a12a, Cyp4a14, D030018L15Rik, Dbi, Dcxr, Dhrs11, Dnm3os, Drc12,
E430024C06RIK, Ech1, Eci2, Ehhadh, Elovl2, Entpd2, Ephx2, Erdr1x, F2, F2r, Fabp1, Fabp3, Fabp4, Fam220a, Fbp2, Fech, Fetub, Fgfbp1, Fgl1, Fos, Foxn4, Ftl1, Ftl2-ps, Gclm, Gdf2,
Gdpd1, Glul, Gm13648, GM19270, GM19974, Gm3579, Gm3892, Gm9777, Gpx1, Grina, Gsta3, Gsto1, Gypa, H19, H1f2, H2-Q10, H2bc4, Hamp, Hbb-b2, Hbb-y, Hemgn, Hmgcs2, Hscb, Hsd17b2, Hsd3b1,
Hsd3b3, Hspb7, Htr1b, Ifna1, Igfbp1, Igfbp2, Il18r1, Insc, Itgb4, Itih2, Jak3, Kcnq4, Kel, Klk10, Krt13, Krt15, Krt18, Krt4, Krt5, Krt6a, Krtdap, Lat, Lce3c, Leap2, Lgals3bp,
Lgals4, LOC381765, LOC665506, LOC75771, Lum, Lypd6b, Map3k6, Mbl1, Meig1, Mid1, Mkrn1, Ms4a4d, Msl3l2, Mt1, Mt2, Mttp, Mybpc3, Myh6, Myl2, Myl3, Myl4, Myl7, Myl9, Mylk3, Myom1,
Myom2, Myoz2, Ncoa4-ps, Ndrg1, Ndrg4, Nppa, Nppb, Npy, Numbl, Nwd1, Paqr9, Pdk4, Perp, Pgam2, Pla1a, Pla2g12b, Plek2, Plg, Pln, Pnpo, Popdc2, Prkca, Prodh2, Prss16, Prss22,
Psca, Pwwp3b, Pzp2, Rag1, Rdh7, Redrum, Rftn1, Rgn, Rgs4, Rnase2a, Rnf39, Rsad2, Rtl3, S100a14, S100a6, Saa3, Sbsn, Selenbp1, Serpina3n, Serpina7, Serpinc1, Serpind1, Setd3, Sftpd, Slc25a20,
Slc25a34, Slc25a37, Slc25a39, Slc27a2, Slc4a1, Slc7a5, Sln, Smoc1, Smpx, Snca, Sox2, Spink4, Sprr1a, Sprr2a1, Sprr3, Spta1, Srl, St6galnac2, Tcl1b3, Tcra, Tent5c, Tff1, Tgfbi, Tgm1, Tinagl1,
Tm4sf4, Tm7sf2, Tnfrsf4, Tnnc1, Tnni1, Tnni3, Tnnt2, Tnxb, Trim10, Tspan2, Ttc36, Ttr, Ubac1, Ube2l6, Ube2o, Ugt2b35, Uox, Wfdc1, Wfdc17, Wipf3, Xist, Zbtb16, Zbtb8b, Zfp120

Down-regulated or lower (300):
1110038F14Rik 2610005L07Rik 2610027K06Rik 2900001G08Rik 4631423B10Rik 5530402H23Rik 5930436O19Rik 6720427H10Rik 6820431F20Rik 8030497I03Rik 9630041G16Rik A130012E19Rik A630072M18Rik Aamdc Aard Abi3bp Acot7 Acoxl Acta1 Adam12 Adamts7 Adamtsl2 Afap1l2 AI504432 Amph
Ankrd37 Antxr2 Arhgap18 Arl15 Arxes1 Atp12a AU021025 AU023617 B230214O09Rik B230337E12Rik B430203I24Rik B830007D08Rik B930012P20Rik BC030308 Bcl2a1a Bmp5 Bora Brinp1 C77805 C80889 Ca4 Caap1 Cbr3 Cckar Ccl21a
Ccl6 Ccl9 Cd200 Cd38 Cd44 Cd52 Cd74 Cftr Chtf8 Clec2d Clec4a3 Clec4n Clec7a Cnpy4 Commd6 Cpa1 Cpne8 Cpt1c Cpxm1 Cth Cthrc1 Cwc22 Cxcr4 Cybb Cyp2e1
Cyp3a41b Cyp4v3 D11Ertd80e D430019H16Rik D530037H12Rik Deaf1 Depdc7 Dll4 Dmxl2 Dpp4 Dse Dubr Ear1 Edn1 Eef1e1 Eml1 Etv1 Etv5 Fam111a Fam162b Fam167b Far1 Fgb Fkbp2 Fpr2
Frem1 Gabpb1 Gbp2 Gimap1 Gimap9 Gm10336 Gm17748 Gm19990 Gm20559 Gm2590 Gm4415 Gpm6b Gprin3 Grap Gsn Gstt1 Guk1 H2-Aa Hapln1 Haus3 Hc Hdc Heg1 Hoatz Hoxb5
Hspa12b Hsph1 Ifi205 Ifi211 Ifi44 Ift70a1 Iigp1 Il33 Inmt Inpp4b Ints2 Ints3 Itgb6 Itih4 Itpkb Kcna2 Kcne2 Kcnj8 Kctd12b Kit Kitl Kntc1 L3hypdh Lcn2 Lgi3
Lipa Lipo1 LOC552876 LOC552901 Lpar6 Lrp12 Lrrc20 Ltf Ly86 Lyz2 Mageh1 Mbnl3 Med20 Meox2 Mertk Mettl24 Mex3b Mgp Mid2 Mirlet7d Mmachc Mmp11 Mme Mtrf1l Mup10
Mup7 Myct1 Myl1 Mylpf Myzap Naalad2 Nfya Ngp Nod1 Npm3-ps1 Nr2f1 Nradd Nrcam Nrros Nuak1 Ociad2 Id3 Mia Otud1 P2ry14 Pabpc4l Pakap Pald1 Pcdh18 Pcolce2
Pgm1 Phlda3 Pilra Pimreg Pira1 Plek Plekhj1 Plvap Plxdc2 Pnliprp1 Pnoc Ppbp Ppm1m Ppp1r14c Prdm15 Prdm8 Prelp Prex2 Prom1 Pth Rab32 Rasgrp3 Rbm46 Rcan1 Reg3g
Retnla Rgs10 Robo4 Rsl1 Scube2 Sdf2l1 Serpina1c Serpina3k Serpinh1 Sertad4 Sftpa1 Spp1 Shank3 Shisa2 Sipa1 Sipa1l2 Slc27a3 Slc36a2 Slc38a5 Slc39a10 Slc4a5 Slc7a10 Slco4c1 Slit2 Snai1
Sned1 Snord47 Sox18 Spin4 Srpx Srpx2 Stbd1 Susd2 Synj2bp Synm Tc2n Tchh Tek Tex15 Tfec Tg Tinag Tlcd3a Tmem119 Tmem178 Tnc Tnfsf10 Tnnc2 Tox3 Trim16
Trps1 Tslp Tuba8 Tubb1 Tubb2a-ps2 Uchl4 Unc5c Ushbp1 Usp11 Vcam1 Vgll3 Vstm4 Wdr83os Wif1 Zbtb8a Zc4h2 Zfp146 Zfp267 Zfp647 Zfp760 Zfp764 Zfp868 Zfp930 Zfta Zfyve16

Set: Perfluorooctanoic Acid 9554 mouse GSE13044 sample 3523
Study: GSE13044
